Organism: Homo sapiens
Source: Enrichr library HDSigDB Human 2021
Set type: gene signatures collected for Huntington's disease research
Resource: https://www.hdinhd.org/

Genes (78):
SPRED3, ACTL10, ZFPM1, WNT9B, BCL2, ETV4, LIPH, SCG2, SPRY4, DUSP15, CXCL10, NECTIN2, MYCLP1, LAMA3, SHC4, ZSWIM4, NECAB3, MAFF, NPNT, TAFA3, PRRT4, TRIOBP, KCNB2, LRP8, KIRREL2,
ANKRD55, UNC13D, KANK4, SLCO5A1, TPH2, ARHGAP24, DUSP4, OXTR, SPSB4, DNAH8, LOXL2, B4GALNT3, PAFAH1B3, VXN, VGF, GRIK1, MYCL, ETV5, SACK1D, GPR3, E2F1, NPHS1, PKD1L1, HSD17B12, COCH,
ADAM19, NLRC5, ROBO1, NOTUM, COL19A1, DUSP6, HSD11B1, DDX60, UNC13A, IFIT3, SHISA7, PARP12, TNFRSF11B, SHC3, FAM184B, ARRB1, SIPA1L2, HDC, PKD2L1, CDKN2C, RHEBL1, LHPP, EPHB3, CD164L2, TMPRSS5,
ZBTB8B, HSPB3, IGFBP4

Gene list: Up-regulated Genes In Cerebellum Of Cic KO Vs WT Mice GSE108254
Study: GSE108254
